Organism: Homo sapiens
Source: Enrichr library LINCS L1000 Chem Pert
Set type: genes differentially expressed after treatment with a drug or compound
Resource: https://clue.io/

Up-regulated or higher (55):
AAMDC, ADA, ADCY2, ADD3, ADH5, APBA1, APEH, ARID4B, ASRGL1, ATP5PD, ATP6V0A1, C2CD5, CBLL1, CCL25, CCND2, CDHR1, CFAP68, COCH, COL4A3, DECR2, DEFB1, DUSP6, DUT, DYNC1LI2, EI24,
GFI1, GNAT1, HSD17B11, IDUA, IL17RC, IMPDH1, INVS, ITSN2, JUN, KDM4B, LETM1, MVB12B, NPY, P4HA2, PATJ, PAX4, PDE4DIP, PKP3, PLCE1, PPARG, PPFIBP2, PPIA, PRB1, PRDM5, PRKAG2,
RNF34, SNCA, SYNRG, TRIM13, USP7

Down-regulated or lower (37):
- UBE2J1 (ubiquitin conjugating enzyme E2 J1)
- ABCF1 (ATP binding cassette subfamily F member 1)
- HCG4B (HLA complex group 4B)
- MYBL2 (MYB proto-oncogene like 2)
- HIF3A (hypoxia inducible factor 3 subunit alpha)
- BATF (basic leucine zipper ATF-like transcription factor)
- DSG2 (desmoglein 2)
- CCL5 (C-C motif chemokine ligand 5)
- HFE (homeostatic iron regulator)
- CSPG5 (chondroitin sulfate proteoglycan 5)
- CRYBB1 (crystallin beta B1)
- ABHD2 (abhydrolase domain containing 2, acylglycerol lipase)
- NRG1 (neuregulin 1)
- AQP1 (aquaporin 1 (Colton blood group))
- C6orf62 (chromosome 6 open reading frame 62)
- COBLL1 (cordon-bleu WH2 repeat protein like 1)
- ALDH3A2 (aldehyde dehydrogenase 3 family member A2)
- CPSF7 (cleavage and polyadenylation specific factor 7)
- BZW1 (basic leucine zipper and W2 domains 1)
- CR2 (complement C3d receptor 2)
- CLCN7 (Cl-/H+ antiporter 7)
- BMP1 (bone morphogenetic protein 1)
- BCAT1 (branched chain amino acid transaminase 1)
- CCDC33 (coiled-coil domain containing 33)
- CD320 (CD320 molecule)
- GASK1B (golgi associated kinase 1B)
- SCP2 (sterol carrier protein 2)
- EED (embryonic ectoderm development)
- CA12 (carbonic anhydrase 12)
- EHMT1 (euchromatic histone lysine methyltransferase 1)
- DFFB (DNA fragmentation factor subunit beta)
- COL4A1 (collagen type IV alpha 1 chain)
- EFHD1 (EF-hand domain family member D1)
- ANXA11 (annexin A11)
- ERBB3 (erb-b2 receptor tyrosine kinase 3)
- EML3 (EMAP like 3)
- ADAM17 (ADAM metallopeptidase domain 17)

Set: CPC006 SW948 6H-ro 28-1675 ?-160.0
